Gene list: BRD-K83194053_4-(2-(6-chloroquinazolin-4-ylamino)ethyl)phenol CU-00000000029-2_VCAP_6.0_h_10.0_um
Species: Homo sapiens
Database: Harmonizome dataset LINCS L1000 CMAP Signatures of Differentially Expressed Genes for Small Molecules
Set type: small molecule perturbation
Association: gene-small molecule associations by differential expression of gene following small molecule perturbation
Measurement: gene expression by L1000 assay

Increased expression (9):
TNC, L1CAM, MYC, PDZRN3, TRAF3IP2, DPH2, SORBS1, 1060P11.3, CD24

Decreased expression (13):
- IGKV1-5 (immunoglobulin kappa variable 1-5)
- SASH1 (SAM and SH3 domain containing 1)
- EMP2 (epithelial membrane protein 2)
- HOXC10 (homeobox C10)
- LIMCH1 (LIM and calponin homology domains 1)
- ATF5 (activating transcription factor 5)
- GRB7 (growth factor receptor bound protein 7)
- CDC20 (cell division cycle 20)
- ZMYM2 (zinc finger MYM-type containing 2)
- CHIC2 (cysteine rich hydrophobic domain 2)
- HOXC6 (homeobox C6)
- KRT7 (keratin 7)
- SLC31A2 (solute carrier family 31 member 2)
